MGS98 Murine EDL kyBackground v WildType PMID 15036332
Mus musculus, Enrichr library SysMyo Muscle Gene Sets

Study: PMID:15036332
Set type: genes differentially expressed in disease samples or models against controls
Resource: http://sys-myo.rhcloud.com/

Down-regulated or lower (16):
Actn3, Ckm, Col1a1, Dbp, Eif2s3y, Gpd1, Itpr1, Ky, Man1a2, Pgk1, Pgk1-rs7, Ppp1r1a, Ramp1, Slc37a4, Sox2, Tsc22d3
